BRD-K19687926_lapatinib_HME1_3_h_0.04_um
Homo sapiens, Harmonizome dataset LINCS L1000 CMAP Signatures of Differentially Expressed Genes for Small Molecules

Set type: small molecule perturbation
Association: gene-small molecule associations by differential expression of gene following small molecule perturbation
Measurement: gene expression by L1000 assay

Increased expression (40):
1060P11.3, ALDH1A2, ANXA1, AQP1, ARG2, AZGP1, CD93, CDKN1B, CLU, CPE, CRABP2, CXCL12, DEPP1, DPT, EPB41L3, EVL, EXOSC4, GCLC, GIMAP6, GPX3, HEXIM1, ID3, IRS2, ITK, ITM2A,
LGALS3, LPL, MAMLD1, MGP, NR2F1, PDGFC, PEG10, PIGB, RGCC, SPEN, TSC22D3, TSPAN6, TSPAN7, XIST, ZFPM2

Decreased expression (50):
KDM6B, CXCL3, CBLB, PTX3, NRIP1, TFPI2, PI3, AQP9, ZC3H12A, ABL1, IER3, HAS2, CXCL2, CXCL8, G0S2, COL6A1, PRKCD, H2BC12, STC1, PAN2, AUTS2, CHIC2, SMAD7, FOSL1, KDM5D,
IL1R2, TNFAIP6, PTGS2, LDLR, COL6A2, ENC1, PLAUR, BCL2A1, SMAD3, LIF, DDX3Y, BMP2, IL1B, CD74, CXCL1, GFPT2, IFITM1, TNFAIP3, CCL20, FOLR1, SOD2, LOX, RGS4, FBN2, ICAM1
